Organism: Homo sapiens
Source: Harmonizome dataset Tahoe Therapeutics Tahoe 100M Perturbation Atlas
Set type: drug perturbation
Association: gene-drug perturbation associations by differential expression of gene following drug perturbation
Measurement: gene expression by RNA-seq

Increased expression (100):
NAMPT, HIF1A, PCBP2, GOLGA4, FNDC3B, RBM39, KDM3A, RICTOR, HSPA5, HSP90AB1, CTNND1, ATP13A3, SIK3, PTPN12, OGA, HNRNPA1, PRRC2C, TFPI, USP3, RNF145, WAC, EIF3B, PARD3, MARCHF6, ELL2,
ITGB1, CD44, STRN3, KDM2A, LRRFIP2, PPP2R2A, EPS8, ZFAND3, SMAD3, UBA6, ABI1, PELI1, SPAG9, ARHGAP5, RAB8B, MIS18BP1, HELZ, SPRED2, VMP1, ANKRD11, COG5, SEC23A, PPP2R5E, MAP4K4, UBR5,
CCNY, ACTR3, SS18, CHD1, ITCH, OS9, COPA, CNOT2, KMT2C, TOP1, RAD21, DHX15, FAM13A, HSPD1, RAP1B, ELP2, RBM25, XPO1, B4GALT5, NEK7, PPFIBP1, CCNL1, KDM6A, CNOT4, ZFAND6,
SBF2, PJA2, NBAS, YTHDC1, TAF1D, NPM1, ACTR2, STK38L, MED13L, TM9SF3, BCLAF1, UGCG, SRP54, SERPINE1, SPRED1, AFTPH, UBE2D3, WDR45B, MARS1, CDC73, RBM33, USP15, UBR4, SMAD4, NPC1

Decreased expression (100):
- CDH13 (cadherin 13)
- IGFBP3 (insulin like growth factor binding protein 3)
- ITPR1 (inositol 1,4,5-trisphosphate receptor type 1)
- PDE4D (phosphodiesterase 4D)
- NRG1 (neuregulin 1)
- CAMK1D (calcium/calmodulin dependent protein kinase ID)
- CXCL8 (C-X-C motif chemokine ligand 8)
- FN1 (fibronectin 1)
- HMGA2 (high mobility group AT-hook 2)
- AGAP1 (ArfGAP with GTPase domain, ankyrin repeat and PH domain 1)
- MTSS1 (MTSS I-BAR domain containing 1)
- EFNA5 (ephrin A5)
- STC1 (stanniocalcin 1)
- MAML3 (mastermind like transcriptional coactivator 3)
- PSD3 (pleckstrin and Sec7 domain containing 3)
- SDK1 (sidekick cell adhesion molecule 1)
- RAI14 (retinoic acid induced 14)
- MEF2A (myocyte enhancer factor 2A)
- GRB10 (growth factor receptor bound protein 10)
- LOX (lysyl oxidase)
- FAM20C (FAM20C golgi associated secretory pathway kinase)
- MAGI2 (membrane associated guanylate kinase, WW and PDZ domain containing 2)
- NDRG1 (N-myc downstream regulated 1)
- TFPI2 (tissue factor pathway inhibitor 2)
- NPAS2 (neuronal PAS domain protein 2)
- RABGEF1 (RAB guanine nucleotide exchange factor 1)
- DPYD (dihydropyrimidine dehydrogenase)
- AKAP12 (A-kinase anchoring protein 12)
- RAD51B (RAD51 paralog B)
- PTGS2 (prostaglandin-endoperoxide synthase 2)
- GALNT18 (polypeptide N-acetylgalactosaminyltransferase 18)
- FBN1 (fibrillin 1)
- RNF213 (ring finger protein 213)
- ABTB2 (ankyrin repeat and BTB domain containing 2)
- ZMYND8 (zinc finger MYND-type containing 8)
- PARP14 (poly(ADP-ribose) polymerase family member 14)
- TGFB1 (transforming growth factor beta 1)
- EGR1 (early growth response 1)
- ERRFI1 (ERBB receptor feedback inhibitor 1)
- ANTXR2 (ANTXR cell adhesion molecule 2)
- OXR1 (oxidation resistance 1)
- CD55 (CD55 molecule (Cromer blood group))
- PHLDA1 (pleckstrin homology like domain family A member 1)
- APBB2 (amyloid beta precursor protein binding family B member 2)
- TMTC1 (transmembrane O-mannosyltransferase targeting cadherins 1)
- ETV6 (ETS variant transcription factor 6)
- GBE1 (1,4-alpha-glucan branching enzyme 1)
- CA12 (carbonic anhydrase 12)
- PYGL (glycogen phosphorylase L)
- BTG1 (BTG anti-proliferation factor 1)
- MSRB3 (methionine sulfoxide reductase B3)
- SEPTIN9 (septin 9)
- EGFR (epidermal growth factor receptor)
- LRRFIP1 (LRR binding FLII interacting protein 1)
- MAML2 (mastermind like transcriptional coactivator 2)
- PITPNC1 (phosphatidylinositol transfer protein cytoplasmic 1)
- KCNMA1 (potassium calcium-activated channel subfamily M alpha 1)
- DST (dystonin)
- SUMF1 (sulfatase modifying factor 1)
- FOSB (FosB proto-oncogene, AP-1 transcription factor subunit)
- FTH1 (ferritin heavy chain 1)
- P4HB (prolyl 4-hydroxylase subunit beta)
- ABCA1 (ATP binding cassette subfamily A member 1)
- SERPINE2 (serpin family E member 2)
- DNER (delta/notch like EGF repeat containing)
- FOS (Fos proto-oncogene, AP-1 transcription factor subunit)
- LOXL2 (lysyl oxidase like 2)
- LRMDA (leucine rich melanocyte differentiation associated)
- ABL2 (ABL proto-oncogene 2, non-receptor tyrosine kinase)
- HDAC4 (histone deacetylase 4)
- GAPDH (glyceraldehyde-3-phosphate dehydrogenase)
- SQSTM1 (sequestosome 1)
- SYNJ2 (synaptojanin 2)
- IER3 (immediate early response 3)
- NFATC2 (nuclear factor of activated T cells 2)
- MACF1 (microtubule actin crosslinking factor 1)
- TIMP1 (TIMP metallopeptidase inhibitor 1)
- CUX1 (cut like homeobox 1)
- DTNA (dystrobrevin alpha)
- WLS (Wnt ligand secretion mediator)
- CMIP (c-Maf inducing protein)
- VIM (vimentin)
- GRIK5 (glutamate ionotropic receptor kainate type subunit 5)
- IL1B (interleukin 1 beta)
- AOPEP (aminopeptidase O (putative))
- SCD (stearoyl-CoA desaturase)
- PAPPA (pappalysin 1)
- SAMD9 (sterile alpha motif domain containing 9)
- MECOM (MDS1 and EVI1 complex locus)
- ENOSF1 (enolase superfamily member 1)
- BMERB1 (bMERB domain containing 1)
- PRG2 (proteoglycan 2, pro eosinophil major basic protein)
- EIF4G3 (eukaryotic translation initiation factor 4 gamma 3)
- PTPRB (protein tyrosine phosphatase receptor type B)
- STXBP5 (syntaxin binding protein 5)
- CYP1B1 (cytochrome P450 family 1 subfamily B member 1)
- TIMP3 (TIMP metallopeptidase inhibitor 3)
- NAV1 (neuron navigator 1)
- LOC102724023 (glutamine amidotransferase class 1 domain containing 3B)
- PDGFA (platelet derived growth factor subunit A)

Gene list: Asciminib_NCI-H1792
Asciminib perturbation in NCI-H1792 cell line (Tahoe Therapeutics)
